# CPC006 VCAP 6H-pik-90-10.0

Organism: Homo sapiens
Source: Enrichr library LINCS L1000 Chem Pert
Set type: genes differentially expressed after treatment with a drug or compound
Resource: https://clue.io/

Up-regulated or higher (33):
- CCL18 (C-C motif chemokine ligand 18)
- AGL (amylo-alpha-1,6-glucosidase and 4-alpha-glucanotransferase)
- CAPN10 (calpain 10)
- CCZ1 (CCZ1 vacuolar protein trafficking and biogenesis associated)
- PAGR1 (PAXIP1 associated glutamate rich protein 1)
- GJB3 (gap junction protein beta 3)
- RUSF1 (RUS family member 1)
- ANKRD26 (ankyrin repeat domain 26)
- AP3S2 (adaptor related protein complex 3 subunit sigma 2)
- DYRK2 (dual specificity tyrosine phosphorylation regulated kinase 2)
- CLEC4A (C-type lectin domain family 4 member A)
- CCKBR (cholecystokinin B receptor)
- ECPAS (Ecm29 proteasome adaptor and scaffold)
- HIGD1B (HIG1 hypoxia inducible domain family member 1B)
- CENPN (centromere protein N)
- CAPN1 (calpain 1)
- NHLRC2 (NHL repeat containing 2)
- CASP6 (caspase 6)
- ADCK2 (aarF domain containing kinase 2)
- TP53BP1 (tumor protein p53 binding protein 1)
- DOCK6 (dedicator of cytokinesis 6)
- ABCC3 (ATP binding cassette subfamily C member 3)
- APIP (APAF1 interacting protein)
- VPS26C (VPS26 endosomal protein sorting factor C)
- EIF1AX (eukaryotic translation initiation factor 1A X-linked)
- EI24 (EI24 autophagy associated transmembrane protein)
- CALU (calumenin)
- CCT6A (chaperonin containing TCP1 subunit 6A)
- CCNA2 (cyclin A2)
- PSORS1C2 (psoriasis susceptibility 1 candidate 2)
- HEXA (hexosaminidase subunit alpha)
- DDX17 (DEAD-box helicase 17)
- DMPK (DM1 protein kinase)

Down-regulated or lower (21):
- ADAMTS7 (ADAM metallopeptidase with thrombospondin type 1 motif 7)
- ADRA1A (adrenoceptor alpha 1A)
- ARHGAP19 (Rho GTPase activating protein 19)
- CACNA1I (calcium voltage-gated channel subunit alpha1 I)
- CALU (calumenin)
- CEP97 (centrosomal protein 97)
- CHMP6 (charged multivesicular body protein 6)
- EED (embryonic ectoderm development)
- FKBP4 (FKBP prolyl isomerase 4)
- GAPDH (glyceraldehyde-3-phosphate dehydrogenase)
- GFRA2 (GDNF family receptor alpha 2)
- HERC6 (HECT and RLD domain containing E3 ubiquitin protein ligase family member 6)
- LAMA3 (laminin subunit alpha 3)
- LPGAT1 (lysophosphatidylglycerol acyltransferase 1)
- MYO1F (myosin IF)
- PKLR (pyruvate kinase L/R)
- PPIA (peptidylprolyl isomerase A)
- RFX5 (regulatory factor X5)
- RGS10 (regulator of G protein signaling 10)
- RXYLT1 (ribitol xylosyltransferase 1)
- TLE6 (TLE family member 6, subcortical maternal complex member)
